Organism: Mus musculus
Source: Enrichr library Gene Perturbations from GEO
Set type: genes differentially expressed after knockdown, knockout, mutation or overexpression of the named gene
Resource: http://www.ncbi.nlm.nih.gov/geo/

Up-regulated or higher (403):
Ier3, Man1c1, Cd84, Bnip2, Pla2g7, Clec4n, Loricrin, Bcl6, Iigp1b, Adgrf1, Ccl8, Ccl9, Cldn8, Ifi205, Pnliprp2, Plod2, Tnnc2, Apod, Reg3g, Gbp4, Tacr1, Aspn, Gm12250, Emp3, Wfdc17,
B3galnt1, Madcam1, Lbp, Igfbp5, Ednra, Phf11d, C1qb, Nppc, Serpina3m, Tacstd2, Ffar4, Cxcl12, Krt10, Ggta1, Stom, Tlr13, Slc5a9, Ly86, Csf2rb, Plat, Myd88, Hck, Dab2, Lyz2, Xdh,
Gda, Lilrb4a, Casp12, Ifi27l2a, Ccdc71l, Ifitm1, Spon2, Tifa, Unc93b1, AW112010, Il1r2, Msn, Il4ra, Iigp1c, Msr1, Fut2, Laptm5, Sbno2, C3, Fjx1, Cpxm1, Cd38, Cd68, Ctsk, Clec4a3,
Hspb8, Irgm1, Abcc9, Arg1, Reg3b, Gadd45g, Tnc, Camk2g, Ido1, Mmp19, Trim15, Gpnmb, Bcl2a1a, Gbp2, Cd14, C1qa, Lgals3bp, Adm, Fzd1, Cd93, Rtp4, Ifit3b, Lrrc32, Nos2, Timp1,
Serping1, Pla1a, Lcn2, Uchl1, Tubb3, Tac1, Calhm6, Tnip3, Ifitm6, Slfn2, Nsg1, Tgtp1, Ifi209, Plet1, Alox5ap, Pld4, Ifi211, Serpinb9, Tnnt3, Retnlb, S1pr3, Sirpa, Pdpn, Kcnj8, Ms4a6c,
Rdh10, Irgm2, Ptk6, Chrdl2, Itga5, Igfbp4, Sema3a, Ctsd, Fcgr1, Ssbp2, Ccr7, Sphk1, Entpd1, Areg, Oasl2, Ifit1, Casp4, Ift57, Il11, Isx, Slc15a3, Fyb1, Ggt5, Apoe, Mmp10,
Plek, Steap4, Lix1l, Ms4a6d, Mab21l2, Ccl5, Stat1, Adgre1, Gbp11, Serpine2, Smim3, Gbp7, Sting1, Duoxa2, Mfsd2a, Zbp1, Krt5, Chl1, Cd55, Lox, Eng, Ifi47, Hspa2, Plaur, Pilra,
Reg2, Mgat4c, Foxf1, Mmp14, Rel, Cel, Sfrp1, Ctla2a, Dusp6, Ms4a6b, Pmepa1, LOC637260, Trim30a, Pip4k2a, Psmb8, Fscn1, Gbp3, Lamc2, Tnfaip6, S100a9, Ly6m, Grem1, Mmp13, Bst2, Sfrp2,
Rspo3, Aoah, Lypd8l, Ddah1, S100a8, Tyrobp, Ms4a4c, Lilrb4b, Fndc3b, Hgf, Rnf19b, C1s1, S1pr1, Apol7c, Saa3, Selp, Lrrc25, Fcgr4, Mrc1, Sst, Cd300a, Tnfrsf1a, Bcl2a1d, Il6st, Hk2,
AI747448, Fcna, Meis1, Fcgr2b, H19, Cebpd, Sod3, Mmp2, Rhoj, Aldh1a3, Fxyd5, Csf1r, Rab31, Gfap, Cxcl16, Calm4, Cemip, Retnlg, Ms4a4a, Arhgdib, Gbp5, Lama4, Hp, Dhrs9, Ehd4,
Bcl2a1c, Wfdc18, Tgm1, Amy2a5, Sgk2, Lrg1, Mir145a, Lgi2, Cd302, Clca4a, Ctsc, Tspan4, Ctrb1, Ifit3, Rdh16, Ms4a7, Krt13, Adamts4, Krt14, Renbp, Serpina3n, Akt3, Dmkn, Ptafr, C3ar1,
Tnfrsf1b, Ppbp, Cxcl2, Fabp5, Rab8b, Zc3h12a, Smox, Fcgr3, Aebp1, Irf7, Tgfbr3, Clec7a, Akr1b8, Tcf21, Zdhhc13, Aif1, Pde9a, Mgp, Nfil3, Sprr1a, Cfh, Cpb1, Matn2, Crabp2, Pnlip,
Vip, Trim40, Ripk3, Npl, Tubb6, Ly6c1, Mmp3, Try5, Adamts1, Krt1, Hspb7, Slc51b, Plekho2, Amy2a4, C1qc, AI607873, Ptgs2, Spi1, Srgn, Gem, Tat, Hmox1, Dusp1, Gcg, Slpi,
Cxcl13, Fcer1g, Trafd1, Krt6b, Clec4d, Fgl2, Ptpn1, Try4, Tap1, Il1r1, Slfn4, Duox2, Slc10a6, Ereg, C5ar1, Tnf, Pfkfb3, Il1b, Gal, Antxr1, Socs3, Fermt2, Hpse, Tgm2, Fam3b,
Lcp1, Ifnar2, Cd48, Cp, Krt6a, Plpp3, Alpl, Gja1, Hbegf, Cmtm3, Rgs4, Clip4, Rbp1, Ifit2, Tnfaip2, Crispld2, Cd53, Meis2, Il1rl1, Gpx3, Capg, Mt2, Lgmn, Cybb, Itgb2,
Stab1, Medag, Cd4, Rasl11a, Nxpe5, Pirb, Ctps1, Parp8, Pde1a, Osmr, Nt5c1a, Lum, Cpa1, Krt4, Ltf, Nr4a1, Egr1, Mpeg1, Cxcl5, Sgcb, Cxcr4, Vcam1, Thbs1, Cxcl10, C4a,
Cwh43, Chil3, Penk

Down-regulated or lower (197):
Tpx2, Naaladl1, Kcne3, Sema5a, Cdkn3, Acsf2, Trpv3, Axin2, Aqp11, Grhl2, Retsat, Pm20d1, Hmgb2, Camk1d, Wee1, Kcnq1, Gm15401, Hes1, Eppk1, Casd1, Chdh, Stard4, Rbp2, Pck1, Ccnb1,
Cyp2d12, Slc39a5, L1cam, Tns4, Cyp2c68, Best2, Cdc20, Dbp, Nr5a2, Rnf43, Klk15, Hid1, Gstm3, Ggt6, Cd200l1, Itih2, Slc6a4, Tst, Cdca8, Hunk, Cftr, Akr1c19, Aqp8, Gstm6, Cyp39a1,
Trpv6, Per3, Hsd3b3, Sh3rf2, Ano1, Cdca3, Spc24, Plk1, Rapgefl1, Rangrf, Ace2, Gvin-ps3, Acer1, Kif23, Cdo1, Scd2, 2310079G19Rik, Tspan12, BC021891, Nipsnap1, Timp4, Htr4, Mad2l1, Csrp2, Smpx,
Hao2, Shmt1, Idi1, Sack1b, St6galnac2, Fabp6, Plch2, Slc37a2, Ociad2, Kcnn4, Smim24, Tmprss13, Mki67, Tacc3, Exph5, Ccnb2, Tmem171, Cipc, Adcy6, Fgfr3, Gvin1, Fam13a, Neil3, Ugt2b34, Aldob,
Ect2, Pcbd1, Cyp2d26, Stmn1, Cyp4f14, Acly, Pde7a, Aldh1b1, Dio1, Gjb3, Ncapg, Gsta3, Cyp2f2, Kyat1, Nxpe2, Lgals12, Birc5, Hadh, Slc20a1, Mpzl2, Ciart, Gal3st1, Cps1, Ncapd2, Fut4,
Ppargc1a, Cdk1, Pccb, Slc44a3, Slc35f2, Cyp2d13, Knstrn, Cth, Aadac, Hexb, Eno3, Snord118, Cyp2s1, Rnf32, Defb45, H1f1, Aurkb, D630039A03Rik, Creb3l1, Ldlrad3, Vdr, Selenbp2, Acss2, Cldn2, Ugt2b35,
Myb, Coq8a, Ccna2, Fbxo5, Slc35a3, Cda, Acsm3, Cox7a1, Ca2, Slc22a1, Cyp2c67, Tinag, Sult1c2, Zan, Ahcy, Guca2b, Pclaf, Atoh1, Hhip, Ttr, S100g, Gjb5, Nox1, Selenbp1, Akr1c14,
Mecr, Ces2g, Cyp3a13, Ces1e, Cbs, Dpp4, Cabcoco1, Rnf186, Fabp2, Reg4, Fut9, Tmem117, Galm, Cenpa, Ttll6, Acsl3, Rab15, Cd177, Sult1a1, Il15, Racgap1, Slc5a1

Gene set: Tnf siTNF-OMe mouse GSE31906 sample 1113
Study: GSE31906
